Gene list: CPC016 HEPG2 6H-BRD-K94841585-10.0
Species: Homo sapiens
Database: Enrichr library LINCS L1000 Chem Pert
Set type: genes differentially expressed after treatment with a drug or compound
Resource: https://clue.io/

Up-regulated or higher (43):
- PRDM2 (PR/SET domain 2)
- PTPRJ (protein tyrosine phosphatase receptor type J)
- PATJ (PATJ crumbs cell polarity complex component)
- CD40 (CD40 molecule)
- HSPA13 (heat shock protein family A (Hsp70) member 13)
- NRF1 (nuclear respiratory factor 1)
- PLPP1 (phospholipid phosphatase 1)
- NPHS2 (NPHS2 stomatin family member, podocin)
- PIK3C3 (phosphatidylinositol 3-kinase catalytic subunit type 3)
- ICAM2 (intercellular adhesion molecule 2)
- DIMT1 (DIM1 rRNA methyltransferase and ribosome maturation factor)
- MVB12B (multivesicular body subunit 12B)
- ATG4A (autophagy related 4A cysteine peptidase)
- RPL23AP7 (ribosomal protein L23a pseudogene 7)
- PSMB5 (proteasome 20S subunit beta 5)
- NRIP3 (nuclear receptor interacting protein 3)
- PRR16 (proline rich 16)
- KDM4A (lysine demethylase 4A)
- LGR4 (leucine rich repeat containing G protein-coupled receptor 4)
- TGM2 (transglutaminase 2)
- PDE4DIP (phosphodiesterase 4D interacting protein)
- INTS9 (integrator complex subunit 9)
- BCLAF1 (BCL2 associated transcription factor 1)
- MEAK7 (MTOR associated protein MEAK7)
- WFDC8 (WAP four-disulfide core domain 8)
- NOX1 (NADPH oxidase 1)
- DKFZP434A062 (uncharacterized LOC26102)
- KCNK7 (potassium two pore domain channel subfamily K member 7)
- NPRL3 (NPR3 like, GATOR1 complex subunit)
- TESK1 (testis associated actin remodelling kinase 1)
- KIF18B (kinesin family member 18B)
- HUS1 (HUS1 checkpoint clamp component)
- HUNK (hormonally up-regulated Neu-associated kinase)
- TBPL1 (TATA-box binding protein like 1)
- POLDIP3 (DNA polymerase delta interacting protein 3)
- AIF1 (allograft inflammatory factor 1)
- NRIP2 (nuclear receptor interacting protein 2)
- MPP3 (MAGUK p55 scaffold protein 3)
- LGI2 (leucine rich repeat LGI family member 2)
- MPZL1 (myelin protein zero like 1)
- XPO6 (exportin 6)
- NPHS1 (NPHS1 adhesion molecule, nephrin)
- GZMK (granzyme K)

Down-regulated or lower (67):
STX1A, CLN5, CENPS, PRDX6, C6orf62, CHMP1B, BAZ2A, CALHM2, ERG28, AK2, DCAF11, EHMT1, AAK1, VCAN, ITCH, CGREF1, ATP2C1, HTR3A, PWP1, HCRTR2, CPNE3, FBXO5, CCNB1, CMPK1, CRIM1,
CCL5, ARPP19, DENR, APEH, DNAJC4, IL13RA1, CALM1, CCDC33, DDR2, ARPC2, EDA, COPE, APBA1, AFF1, RFX1, PLXND1, DENND1C, APOA1, CREM, CUL4B, EIF4B, HNRNPH3, CACNA1I, PLXNA1, GAR1,
DNTTIP2, PLXDC1, DNAH17, FMO2, DMP1, DLGAP4, LDLRAP1, HOXA2, PRB1, EIF1AX, H2AC11, FUBP1, EHD3, CFAP68, CHL1, ADRA1A, HNRNPH2
